Gene list: CPC020 VCAP 24H-BRD-K02562327-10.0
Species: Homo sapiens
Database: Enrichr library LINCS L1000 Chem Pert
Set type: genes differentially expressed after treatment with a drug or compound
Resource: https://clue.io/

Up-regulated or higher (169):
AASS, ACAA2, ACSF2, ADAMTS7, ADAMTS8, ADAR, ADCK2, ADCY9, ADCYAP1, ADRA2A, AGPAT3, AGPAT4, AHCYL2, AHR, AKAP13, AKR1C3, ALPG, ANGEL2, ANKRA2, ANXA2P1, AP3S2, APBB1, APBB3, APMAP, APOE,
ARHGAP12, ARHGAP33, ARHGDIA, ARTN, ASCC3, ASIC2, ATP5MJ, AURKA, B4GALT7, BABAM2, BCAP29, BTD, C1QB, C5, CACNG4, CACNG5, CALB2, CALHM2, CALU, CAPN9, CAPRIN1, CBLB, CCDC144A, CCKAR, CCL18,
CCNA2, CD40, CD63, CDC14B, CDKN2D, CEP68, CEP72, CEP85, CFH, CFLAR, CHM, CILP, CLEC4A, COL4A3, COPZ1, COPZ2, COX7A2, CRBN, CREB1, CREBBP, CSNK2A1, CTAG2, CUL5, DACT1, DBP,
DHX9, DLGAP2, DNAH6, DPM2, DPT, DPYSL4, DUT, DYNC1LI2, EIF1AX, EMC8, ENPP1, ENSA, ESYT1, ETAA1, FBXO9, GAR1, GFAP, GPC4, GPD2, GPRASP3, GRIK1, GSTZ1, H2AX, H2BC8, HBB,
HIP1R, HLA-DRA, HOXB8, HYAL4, IL17RB, IL1R2, ING1, IPO9, IQGAP1, ITCH, ITGA5, ITGB3BP, ITPKC, KLF3-AS1, LIMCH1, LOXL2, LRFN4, MEST, MIA2, MLLT11, MPP3, MTCL1, NFATC4, NPAS2, NPEPL1,
NPY, NRSN2, NRTN, NTRK2, NUP62, PATJ, PIGF, PKP3, PLS1, POGLUT2, PPFIBP2, PPIA, PPIL2, PPP1R14B, QKI, RAB14, RASGRP2, REEP4, RETREG2, RNMT, RPA1, RREB1, SFRP1, SIRT3, SKIC2,
SLCO5A1, SOX11, SPACA9, SPAG7, SYTL2, TAX1BP1, TBC1D1, TBC1D9, TCF12, TMCO1, TMEM223, TMEM230, TMEM97, TP53BP1, ULBP1, WASHC4, WSB1, XK, ZC3H7B

Down-regulated or lower (99):
- ABHD2 (abhydrolase domain containing 2, acylglycerol lipase)
- ACSL5 (acyl-CoA synthetase long chain family member 5)
- ADAMTS6 (ADAM metallopeptidase with thrombospondin type 1 motif 6)
- ADD1 (adducin 1)
- ADGRB1 (adhesion G protein-coupled receptor B1)
- ADGRE3 (adhesion G protein-coupled receptor E3)
- AGER (advanced glycosylation end-product specific receptor)
- AKR1C1 (aldo-keto reductase family 1 member C1)
- ARF1 (ARF GTPase 1)
- ARHGAP15 (Rho GTPase activating protein 15)
- ASGR1 (asialoglycoprotein receptor 1)
- ASIC1 (acid sensing ion channel subunit 1)
- ATM (ATM serine/threonine kinase)
- ATOX1 (antioxidant 1 copper chaperone)
- ATP2C1 (ATPase secretory pathway Ca2+ transporting 1)
- ATP6V1D (ATPase H+ transporting V1 subunit D)
- ATRN (attractin)
- AUH (AU RNA binding methylglutaconyl-CoA hydratase)
- BAHD1 (bromo adjacent homology domain containing 1)
- BRD4 (bromodomain containing 4)
- BSPRY (B-box and SPRY domain containing)
- C19orf53 (chromosome 19 open reading frame 53)
- C6orf62 (chromosome 6 open reading frame 62)
- C8orf44 (chromosome 8 putative open reading frame 44)
- C9 (complement C9)
- CABIN1 (calcineurin binding protein 1)
- CADM3 (cell adhesion molecule 3)
- CAMK2A (calcium/calmodulin dependent protein kinase II alpha)
- CAPN2 (calpain 2)
- CASP3 (caspase 3)
- CCP110 (centriolar coiled-coil protein 110)
- CD40 (CD40 molecule)
- CDK1 (cyclin dependent kinase 1)
- CDK2 (cyclin dependent kinase 2)
- CENPC (centromere protein C)
- CHD9 (chromodomain helicase DNA binding protein 9)
- CHI3L1 (chitinase 3 like 1)
- CLCA1 (chloride channel accessory 1)
- CLIC3 (CLIC family member 3)
- CLNS1A (chloride nucleotide-sensitive channel 1A)
- COASY (Coenzyme A synthase)
- COBLL1 (cordon-bleu WH2 repeat protein like 1)
- COPB2 (coat protein complex I subunit beta 2)
- CR2 (complement C3d receptor 2)
- CROCC (ciliary rootlet coiled-coil, rootletin)
- CSPG5 (chondroitin sulfate proteoglycan 5)
- CSRNP2 (cysteine and serine rich nuclear protein 2)
- CSRP2 (cysteine and glycine rich protein 2)
- CTTN (cortactin)
- CYP1A1 (cytochrome P450 family 1 subfamily A member 1)
- DCTN1 (dynactin subunit 1)
- DICER1 (dicer 1, ribonuclease III)
- DNAJB5 (DnaJ heat shock protein family (Hsp40) member B5)
- DNAJC9 (DnaJ heat shock protein family (Hsp40) member C9)
- DPP6 (dipeptidyl peptidase like 6)
- DTNA (dystrobrevin alpha)
- EED (embryonic ectoderm development)
- EFCAB14 (EF-hand calcium binding domain 14)
- EIF4EBP1 (eukaryotic translation initiation factor 4E binding protein 1)
- EIF5B (eukaryotic translation initiation factor 5B)
- EPO (erythropoietin)
- EXTL3 (exostosin like glycosyltransferase 3)
- F2R (coagulation factor II thrombin receptor)
- FAHD2A (fumarylacetoacetate hydrolase domain containing 2A)
- FBN1 (fibrillin 1)
- FER1L4 (fer-1 like family member 4 (pseudogene))
- FHL1 (four and a half LIM domains 1)
- FKBP4 (FKBP prolyl isomerase 4)
- GOLPH3L (golgi phosphoprotein 3 like)
- HDGFL3 (HDGF like 3)
- HLA-DRA (major histocompatibility complex, class II, DR alpha)
- HMGCR (3-hydroxy-3-methylglutaryl-CoA reductase)
- ICA1 (islet cell autoantigen 1)
- IGHM (immunoglobulin heavy constant mu)
- IL1B (interleukin 1 beta)
- KYAT3 (kynurenine aminotransferase 3)
- LDAH (lipid droplet associated hydrolase)
- LILRB3 (leukocyte immunoglobulin like receptor B3)
- LPGAT1 (lysophosphatidylglycerol acyltransferase 1)
- MBNL2 (muscleblind like splicing regulator 2)
- MRPL19 (mitochondrial ribosomal protein L19)
- NUP160 (nucleoporin 160)
- PRKACA (protein kinase cAMP-activated catalytic subunit alpha)
- PSMG1 (proteasome assembly chaperone 1)
- RAB31 (RAB31, member RAS oncogene family)
- RFX5 (regulatory factor X5)
- RPS6 (ribosomal protein S6)
- SHB (SH2 domain containing adaptor protein B)
- SLC25A46 (solute carrier family 25 member 46)
- SMNDC1 (survival motor neuron domain containing 1)
- SPX (spexin hormone)
- SRC (SRC proto-oncogene, non-receptor tyrosine kinase)
- SYPL1 (synaptophysin like 1)
- TLR4 (toll like receptor 4)
- TPD52L2 (TPD52 like 2)
- TUBB6 (tubulin beta 6 class V)
- UBE3B (ubiquitin protein ligase E3B)
- UBE3C (ubiquitin protein ligase E3C)
- ZMYM2 (zinc finger MYM-type containing 2)
